Organism: Homo sapiens
Source: Harmonizome dataset Tahoe Therapeutics Tahoe 100M Perturbation Atlas
Set type: drug perturbation
Association: gene-drug perturbation associations by differential expression of gene following drug perturbation
Measurement: gene expression by RNA-seq

Increased expression (100):
PTMA, TPT1, ATP1B1, RPS12, FTL, HSP90AA1, MT2A, FTH1, LDHA, AREG, B2M, RPS3, NDRG1, RPL35A, RPS2, KRT18, CEACAM5, RPS8, MUC13, RPL37A, EPCAM, ERO1A, PGK1, EREG, CTNNB1,
ENO1, KRT8, PLAUR, ANXA1, SCD, RPL9, ZFP36L2, ELF3, RPL26, VEGFA, YBX1, MUC17, KLF5, ETS2, LMO7, DDIT4, CALM2, POTEF, ISG15, FAM13A, RPS7, FOS, EIF4G2, HNRNPA1, CSTB,
RPL18, WDR45B, SOX9, PELI1, CLTC, OCIAD2, TMC5, EMP1, HILPDA, CENPF, NQO1, ARL6IP1, VIM, RPL3, CLDN4, BNIP3L, RPS19, BNIP3, RBPJ, FOSB, PTPRR, MXD1, SRP14, ZFP36L1, JUN,
ESYT2, LGR4, CALM1, TPM3, PPP1R15A, NUPR1, SLK, LAMB3, RPS17, RPL30, FHIP1A, NFKBIA, RPLP0, S100A6, SERPINB1, MLF1, MYL6, UQCRB, TM4SF1, UBE2B, BHLHE40, BMP4, LOC102724023, RPS13, ERRFI1

Decreased expression (100):
GAPDH GMDS NPSR1 AGAP1 PABPC1 SLC7A11 ANTXR2 AHNAK NALF1 GPHN CADPS TMSB10 GREB1L MUC6 VCL SMYD3 TNS4 HSP90B1 PTEN GRIN2B CD55 RNF43 LRBA EXT1 CCND1
KDM4C MECOM PATJ NFIA FAF1 ANK3 IMMP2L MSI2 LPP ATXN1 APBB2 FOXO1 FHIT SAMD5 ANXA2 PARD3 ZCCHC7 ITPR2 PTPRK ZBTB20 ASH1L ANKRD17 MDM2 RAB10 RPS23
CEMIP TAS2R14 MBD5 FOXP1 BPTF S100A10 H1-0 DEK ITGA6 CDC42BPA USP34 MAP7 ARID1B RALGAPA1 MYO1D RPS6 PKP4 BIRC6 FRMD5 NRXN3 PARD3B ROCK2 PIGR FBXL17 TBC1D5
MAML3 BAZ2B SLCO1B3 PDE4D ANKRD11 MTHFD1L RERE NHSL1 SIPA1L1 JMJD1C BCKDHB CUX1 SOS1 SH3D19 NAALADL2 HERC4 DSCAM IARS1 SLC12A2 MED13L CD44 ARHGAP32 PTPRG SBF2 N4BP2L2

Gene set: Almonertinib (hydrochloride)_LS 180
Almonertinib (hydrochloride) perturbation in LS 180 cell line (Tahoe Therapeutics)
